Set: PLX4720 CID 24180719 human GSE50791 sample 2505
Species: Homo sapiens
Database: Enrichr library Drug Perturbations from GEO
Study: GSE50791
Set type: genes differentially expressed after treatment with a drug or compound
Resource: http://www.ncbi.nlm.nih.gov/geo/

Up-regulated or higher (299):
PLAAT4, DAZAP2, HIBADH, SLC16A12, SPINT2, RPS28, DUSP19, ARPC5, LGALS1, MYL6, HIGD2A, NBDY, ECHDC2, NDUFB3, LILRB3, FTH1P3, GPX2, BMS1P1, ATP6AP2, GLTP, NUCB1, PRR15L, ALDH9A1, SHCBP1, BTG1,
GNS, ZNF430, ERGIC3, ATP5F1EP2, NDRG1, RPLP0, MAN2B2, CPT2, RN7SL1, MSRB2, ZNF277, ITPR3, LAMTOR2, TRIM31, HMGCS2, TCAF1, CLRN3, PMM1, SLC25A51, FTH1, KRT19, GPX3, CHMP2A, ZNF486, RPS6,
SMIM14, SIDT2, UQCRBP1, COQ5, S100A6, MYL12A, HSD17B7, NDUFA3, NDUFB5, GCHFR, LOC729603, NDUFS8, MAP4K2, FOXQ1, DBI, MT1E, PCLAF, RPL30, NDUFB10, RAMP2-AS1, TMEM258, PGM1, AKR1C4, FARSB, ALPP,
COMMD6, SLC71A3P, PHPT1, RUSF1, H2BC12, RPS3A, COX8A, PAFAH1B3, VSIG2, CDAN1, ZNF549, TMEM14C, TXNIP, SLC44A1, GSTP1, RRP7BP, RPL13AP5, ATP6AP1, HEBP2, NCOA4, ATRAID, CLDN3, ASCL2, NDUFS4, CHP1,
SNTB1, COX5A, ARPC3, LOXL4, RARRES1, COXFA4, SPINK1, MDH1, CYP1A1, COX6A1, RHOU, LAMA5, SLC44A4, HSPB1, PPCS, ERAP2, CSTB, FBP1, NAPRT, COBLL1, AOC4P, ARL6IP1, SERPINB1, ZNF876P, EPN1,
COMMD3, TMEM179B, ETS2, IDH1, ALDH3A1, S100A4, PFDN5, EIF3K, HINT2, ARL6IP5, TOMM7, EIF4A2, TMEM59, GMDS, COX4I1, TMEM230, NDUFA2, TNFRSF14, LYZ, NDUFB11, SQSTM1, ALDH1A3, CALM3, STARD10, LMBRD1,
CRIP1, MSLN, PPIC, ECH1, OSBP, FCGRT, RPL39, CD24, ACSL5, IMPA2, PMS2P4, KLHDC2, PTPRF, CYBA, CFD, WBP2, ORC6, PRPSAP1, AKR7A2, TST, PMPCB, CETN2, COMMD7, UQCRQ, SERF2,
KLK11, ZNF674, LRRC37BP1, AKR1C3, GABPB2, RPS20, PSAP, CAPN5, C19orf33, XTBD1, PABPC1, COX5B, TOP2A, BRI3, ATP5PD, COX7A2L, COX7C, COX6C, RPL13A, QARS, CTSH, ATP5F1E, MT1A, HADH, NDUFA1,
COX7B, PROM1, ITPK1-AS1, GLMP, INIP, TMEM141, TMEM54, FLJ43681, CAMK2N1, LGALS4, CXXC5, NPC2, PYGB, APOD, CST3, CYB5A, UCP2, PYGL, JUND, LIME1, GALM, RGCC, PTGR1, GRN, PRRG2,
H3-3A, RPL15, FOXA1, PET100, TSPAN8, DEFB1, ATP5PO, PDCD7, OCIAD1, GSTK1, H2AJ, CDH1, ALDH1A1, COX6B1, IL18, XPNPEP3, COX7A2, LCN2, CRABP2, SCARB2, EIF3F, SLC25A6, PPA2, TMBIM6, TACSTD2,
SPHK2, KRT13, LITAF, TMEM14B, PARP4, CTSV, OAF, ABCC3, ACO1, TMEM256, GPX4, KRT8, BLOC1S1, ARHGDIB, H3P6, HOXB5, UQCRC2, CAT, LRRC74BNL, HPGD, AIRE, CAPN1, ATP6V1B1, LXN, CLIC3,
B2M, DECR1, SDHD, TMBIM4, PRDX5, PAM, RPA3, SRP14, DERA, PTBP3, CYP1B1, ROMO1, AKR1D1, MGST3, NOP53, ELF3, CYB5B, FKTN, RAB40B, PRXL2A, CYSTM1, ALDH7A1, AXIN2, RPL31

Down-regulated or lower (301):
ACTB, ADAP1, ADRM1, ADSL, AGO2, AHCY, AHSA1, AIMP2, AK2, ANP32B, ANXA10, ANXA2P2, ATIC, BCAP31, BOLA2, BOP1, BRIX1, BZW2, C11ORF48, C1QBP, CALB2, CCDC86, CCND1, CCT2, CCT3,
CCT7, CCT8, CD81, CDC20, CDC37, CDC45, CDK2AP1, CEBPB, CENPB, CFL1, CHCHD2, CKLF, CKS2, CLDN2, CMC2, COPRS, COPS3, COX17, CSE1L, CTPS1, CTXN1, DBNDD2, DCBLD2, DCTPP1, DDX1,
DDX18, DDX21, DDX39A, DHX15, DKC1, DNAJA1, DNAJA3, DNAJB11, DNAJC9, DNMT1, DSCC1, EBNA1BP2, EGR1, EIF1, EIF3B, EIF3E, EIF3I, EIF4A1, EIF4G2, EIF5A, EIF6, EMG1, ENO1, ERH, ERRFI1,
EZR, F2R, FASN, FAU, FBL, FEN1, FKBP4, FTL, GARS1, GATAD2A, GCNT3, GEMIN4, GLA, GNL2, GOT2, GSPT1, GSTO1, GTF2E2, GTF3A, GTPBP4, H4C3, HNRNPAB, HNRNPD, HSP90AA1, HSP90AB1,
HSP90B1, HSPA8, HSPA9, HSPD1, HSPE1, HSPH1, IER3, IFNGR1, IMP4, IMPDH2, INPP1, IRAK1, ITGB5, JTB, KLK6, KPNB1, LAPTM4B, LDHA, LDHB, LDLR, LRP8, LY6E, LYAR, MALL, MANF,
MAPRE1, MAT2A, MCM3, MIF, MRFAP1, MRGBP, MRPL14, MRPL17, MRPL32, MRPL36, MRPS17, MRPS6, MSN, MTAP, MTHFD2, MYC, NAA20, NAP1L4, NCLN, NDUFAF2, NDUFB9, NHP2, NIP7, NME1, NOL11,
NOL7, NOP10, NOP16, NOP56, NPM3, NSUN2, NTSR1, NUCLEOLIN, NUDC, NXT1, ODC1, PA2G4, PAICS, PELO, PFN1, PHLDA2, PKM, PLOD3, PLSCR3, POLE3, POLE4, POLR2F, POLR2H, POM121C, POMP,
PPM1G, PPP1CC, PPP1R14B, PRDX1, PRDX4, PRELID1, PRMT3, PRNP, PSMA5, PSMB1, PSMB2, PSMB3, PSMB5, PSMB6, PSMB7, PSMC1, PSMC2, PSMC3, PSMD12, PSMD8, PTBP1, PTDSS1, PUF60, RAB5IF, RABEPK,
RAN, RANBP1, RANGAP1, RARS1, RBM14, RCC2, REXO2, RHEB, RPF2, RPL13AP20, RPL19, RPL21, RPL27, RPL29, RPL35, RPL6, RPN1, RPP40, RPS11, RPS15, RPS19, RPS27A, RPS7, RPS8, RRP36,
RRS1, RSL1D1, RSL24D1, SCD, SDF2L1, SEPTIN9, SERPINE2, SET, SF3A3, SLC16A3, SLC1A5, SLC25A39, SLC25A5, SLC2A1, SLC35F2, SLC52A2, SLC75A1, SLC7A1, SLC7A5, SLIRP, SNRPA1, SNRPB, SNRPF, SNRPG, SOD1,
SOWAHC, SQLE, SRPRB, SRRT, SRSF1, SRSF2, SRSF6, STIP1, STRA13, STRAP, TBCA, TESC, TFAM, TFDP1, TFRC, TGFBI, TIMCC, TIMM10, TIMP1, TM4SF1, TMSB10, TNFRSF12A, TNFRSF21, TOMM34, TOMM40,
TOMM5, TOMM6, TPI1, TRIB1, TRIP13, TRNP1, TUBA1A, TUBA1B, TUBA1C, TUBA4A, TUBB, TUBB4B, TXN, UBB, UBE2M, UCHL3, UTP11, UTP4, UTP6, YARS1, YBX1, YBX3, YWHAQ, ZMPSTE24, ZNF207,
ZNF593
